Organism: Homo sapiens
Source: Enrichr library LINCS L1000 Chem Pert
Set type: genes differentially expressed after treatment with a drug or compound
Resource: https://clue.io/

Up-regulated or higher (90):
- ACTL8 (actin like 8)
- ADAM11 (ADAM metallopeptidase domain 11)
- ADRA2B (adrenoceptor alpha 2B)
- AK2 (adenylate kinase 2)
- ANKRA2 (ankyrin repeat family A member 2)
- AP1M2 (adaptor related protein complex 1 subunit mu 2)
- APBA1 (amyloid beta precursor protein binding family A member 1)
- APMAP (adipocyte plasma membrane associated protein)
- APOE (apolipoprotein E)
- ARHGAP28 (Rho GTPase activating protein 28)
- ARID1A (AT-rich interaction domain 1A)
- ARIH1 (ariadne RBR E3 ubiquitin protein ligase 1)
- ASIC2 (acid sensing ion channel subunit 2)
- ASXL2 (ASXL transcriptional regulator 2)
- ATG9A (autophagy related 9A)
- ATP2B1 (ATPase plasma membrane Ca2+ transporting 1)
- ATP5F1D (ATP synthase F1 subunit delta)
- ATRAID (all-trans retinoic acid induced differentiation factor)
- ATXN2L (ataxin 2 like)
- BAP1 (BRCA1 associated deubiquitinase 1)
- BATF (basic leucine zipper ATF-like transcription factor)
- BMP10 (bone morphogenetic protein 10)
- BNIP3 (BCL2 interacting protein 3)
- BOP1 (BOP1 ribosomal biogenesis factor)
- C1orf35 (chromosome 1 open reading frame 35)
- C1QA (complement C1q A chain)
- C1QB (complement C1q B chain)
- CACNG4 (calcium voltage-gated channel auxiliary subunit gamma 4)
- CACNG5 (calcium voltage-gated channel auxiliary subunit gamma 5)
- CALM1 (calmodulin 1)
- CAPZA2 (capping actin protein of muscle Z-line subunit alpha 2)
- CCR9 (C-C motif chemokine receptor 9)
- CDC14A (cell division cycle 14A)
- CDC40 (cell division cycle 40)
- CDH16 (cadherin 16)
- CEP72 (centrosomal protein 72)
- CLDN15 (claudin 15)
- CLN8 (CLN8 transmembrane ER and ERGIC protein)
- COL19A1 (collagen type XIX alpha 1 chain)
- CPN2 (carboxypeptidase N subunit 2)
- CREB1 (cAMP responsive element binding protein 1)
- CREB3L1 (cAMP responsive element binding protein 3 like 1)
- CTBP2 (C-terminal binding protein 2)
- CYP51A1 (cytochrome P450 family 51 subfamily A member 1)
- DDX28 (DEAD-box helicase 28)
- DKK3 (dickkopf Wnt signaling pathway inhibitor 3)
- DNAI2 (dynein axonemal intermediate chain 2)
- DNAJC22 (DnaJ heat shock protein family (Hsp40) member C22)
- DNAJC6 (DnaJ heat shock protein family (Hsp40) member C6)
- DSG2 (desmoglein 2)
- DTNB (dystrobrevin beta)
- EDEM3 (ER degradation enhancing alpha-mannosidase like protein 3)
- EPOR (erythropoietin receptor)
- ERG28 (ergosterol biosynthesis 28 homolog)
- FAM149B1 (family with sequence similarity 149 member B1)
- FDFT1 (farnesyl-diphosphate farnesyltransferase 1)
- FFAR2 (free fatty acid receptor 2)
- FGF5 (fibroblast growth factor 5)
- GABRB3 (gamma-aminobutyric acid type A receptor subunit beta3)
- GNAT1 (G protein subunit alpha transducin 1)
- GOLGA1 (golgin A1)
- GRAMD1B (GRAM domain containing 1B)
- HCN2 (hyperpolarization activated cyclic nucleotide gated potassium and sodium channel 2)
- HEBP1 (heme binding protein 1)
- HLF (HLF transcription factor, PAR bZIP family member)
- HLTF (helicase like transcription factor)
- HOMER2 (homer scaffold protein 2)
- HTR5A (5-hydroxytryptamine receptor 5A)
- ITGB3BP (integrin subunit beta 3 binding protein)
- JPT2 (Jupiter microtubule associated homolog 2)
- LCOR (ligand dependent nuclear receptor corepressor)
- LEPR (leptin receptor)
- MIR9-1HG (MIR9-1 host gene)
- NALF2 (NALCN channel auxiliary factor 2)
- NAXD (NAD(P)HX dehydratase)
- NFATC3 (nuclear factor of activated T cells 3)
- PIGF (phosphatidylinositol glycan anchor biosynthesis class F)
- PPIL2 (peptidylprolyl isomerase like 2)
- PTGDR (prostaglandin D2 receptor)
- RAC2 (Rac family small GTPase 2)
- RFC5 (replication factor C subunit 5)
- SH3BP5 (SH3 domain binding protein 5)
- SLC14A2 (solute carrier family 14 member 2)
- SORBS3 (sorbin and SH3 domain containing 3)
- SPAG7 (sperm associated antigen 7)
- SPDL1 (spindle apparatus coiled-coil protein 1)
- SRCAP (Snf2 related CREBBP activator protein)
- TCERG1 (transcription elongation regulator 1)
- UBE2J1 (ubiquitin conjugating enzyme E2 J1)
- VAV3 (vav guanine nucleotide exchange factor 3)

Down-regulated or lower (38):
- ABHD5 (abhydrolase domain containing 5, lysophosphatidic acid acyltransferase)
- ACO2 (aconitase 2)
- ACTL7A (actin like 7A)
- AICDA (activation induced cytidine deaminase)
- ALDH18A1 (aldehyde dehydrogenase 18 family member A1)
- ALDH9A1 (aldehyde dehydrogenase 9 family member A1)
- ALDOA (aldolase, fructose-bisphosphate A)
- ANK2 (ankyrin 2)
- AURKA (aurora kinase A)
- BLOC1S1 (biogenesis of lysosomal organelles complex 1 subunit 1)
- BMAL1 (basic helix-loop-helix ARNT like 1)
- CCNC (cyclin C)
- CD163 (CD163 molecule)
- CD209 (CD209 molecule)
- CHML (CHM like Rab escort protein)
- CLEC1B (C-type lectin domain family 1 member B)
- COPS8 (COP9 signalosome subunit 8)
- CXCR1 (C-X-C motif chemokine receptor 1)
- DDX3X (DEAD-box helicase 3 X-linked)
- DKFZP434A062 (uncharacterized LOC26102)
- DOCK9 (dedicator of cytokinesis 9)
- GATA3 (GATA binding protein 3)
- GFPT1 (glutamine--fructose-6-phosphate transaminase 1)
- GUF1 (GTP binding elongation factor GUF1)
- HIF1A (hypoxia inducible factor 1 subunit alpha)
- LHX1 (LIM homeobox 1)
- LIN7A (lin-7 cell polarity scaffold A)
- MAPKAPK2 (MAPK activated protein kinase 2)
- MELK (maternal embryonic leucine zipper kinase)
- NOS3 (nitric oxide synthase 3)
- NRIP2 (nuclear receptor interacting protein 2)
- NRIP3 (nuclear receptor interacting protein 3)
- NUS1P3 (NUS1 pseudogene 3)
- OGFRL1 (opioid growth factor receptor like 1)
- PPP2R5D (protein phosphatase 2 regulatory subunit B'delta)
- PROS1 (protein S)
- PTK2B (protein tyrosine kinase 2 beta)
- RECK (reversion inducing cysteine rich protein with kazal motifs)

Gene list: CPC020 HT29 6H-podofilox-10.0
